# Aspirin_SW 900

Organism: Homo sapiens
Source: Harmonizome dataset Tahoe Therapeutics Tahoe 100M Perturbation Atlas
Set type: drug perturbation
Association: gene-drug perturbation associations by differential expression of gene following drug perturbation
Measurement: gene expression by RNA-seq

Aspirin perturbation in SW 900 cell line (Tahoe Therapeutics)

Increased expression (100):
- VEGFA (vascular endothelial growth factor A)
- P4HB (prolyl 4-hydroxylase subunit beta)
- ENO2 (enolase 2)
- ZFP36L1 (ZFP36 like 1 zinc finger CCCH-type)
- PHLDA1 (pleckstrin homology like domain family A member 1)
- MRPS6 (mitochondrial ribosomal protein S6)
- RAI14 (retinoic acid induced 14)
- NRG1 (neuregulin 1)
- STC2 (stanniocalcin 2)
- HIVEP2 (HIVEP zinc finger 2)
- PLIN2 (perilipin 2)
- HMGA2 (high mobility group AT-hook 2)
- KCNMA1 (potassium calcium-activated channel subfamily M alpha 1)
- INTS6 (integrator complex subunit 6)
- POTEF (POTE ankyrin domain family member F)
- ZCCHC7 (zinc finger CCHC-type containing 7)
- AKAP12 (A-kinase anchoring protein 12)
- IGFBP3 (insulin like growth factor binding protein 3)
- GBE1 (1,4-alpha-glucan branching enzyme 1)
- LIMCH1 (LIM and calponin homology domains 1)
- SRRM2 (serine/arginine repetitive matrix 2)
- HIPK2 (homeodomain interacting protein kinase 2)
- ZSWIM6 (zinc finger SWIM-type containing 6)
- GPC6 (glypican 6)
- MCL1 (MCL1 apoptosis regulator, BCL2 family member)
- SEMA4A (semaphorin 4A)
- CDH11 (cadherin 11)
- HERC4 (HECT and RLD domain containing E3 ubiquitin protein ligase 4)
- ZMIZ1 (zinc finger MIZ-type containing 1)
- SLC5A3 (solute carrier family 5 member 3)
- TMEM165 (transmembrane protein 165)
- AEBP2 (AE binding protein 2)
- CNIH3 (cornichon family AMPA receptor auxiliary protein 3)
- GRB10 (growth factor receptor bound protein 10)
- NFATC2 (nuclear factor of activated T cells 2)
- SEPTIN9 (septin 9)
- TENM4 (teneurin transmembrane protein 4)
- ZFYVE16 (zinc finger FYVE-type containing 16)
- SLC35F3 (solute carrier family 35 member F3)
- HPS3 (HPS3 biogenesis of lysosomal organelles complex 2 subunit 1)
- VCL (vinculin)
- CLIP2 (CAP-Gly domain containing linker protein 2)
- TGM2 (transglutaminase 2)
- PDLIM5 (PDZ and LIM domain 5)
- ITPR1 (inositol 1,4,5-trisphosphate receptor type 1)
- TPM3 (tropomyosin 3)
- BRD2 (bromodomain containing 2)
- NR3C1 (nuclear receptor subfamily 3 group C member 1)
- MGAT5 (alpha-1,6-mannosylglycoprotein 6-beta-N-acetylglucosaminyltransferase)
- CADM1 (cell adhesion molecule 1)
- UBAP2 (ubiquitin associated protein 2)
- FOSB (FosB proto-oncogene, AP-1 transcription factor subunit)
- PDXDC1 (pyridoxal dependent decarboxylase domain containing 1)
- ITCH (itchy E3 ubiquitin protein ligase)
- PALLD (palladin, cytoskeletal associated protein)
- PCNX4 (pecanex 4)
- SEMA5A (semaphorin 5A)
- IGF2 (insulin like growth factor 2)
- CRTAC1 (cartilage acidic protein 1)
- MSN (moesin)
- ATN1 (atrophin 1)
- WWTR1 (WW domain containing transcription regulator 1)
- MTSS1 (MTSS I-BAR domain containing 1)
- CYB5R3 (cytochrome b5 reductase 3)
- EPAS1 (endothelial PAS domain protein 1)
- FBN1 (fibrillin 1)
- ATP2B4 (ATPase plasma membrane Ca2+ transporting 4)
- OXR1 (oxidation resistance 1)
- GFPT2 (glutamine--fructose-6-phosphate transaminase 2)
- AHRR (aryl hydrocarbon receptor repressor)
- PRKCA (protein kinase C alpha)
- KIF16B (kinesin family member 16B)
- PHC3 (polyhomeotic homolog 3)
- NOTCH2 (notch receptor 2)
- AGPAT4 (1-acylglycerol-3-phosphate O-acyltransferase 4)
- USP47 (ubiquitin specific peptidase 47)
- MYH9 (myosin heavy chain 9)
- SHB (SH2 domain containing adaptor protein B)
- PMEPA1 (prostate transmembrane protein, androgen induced 1)
- TGFB1 (transforming growth factor beta 1)
- PCBP3 (poly(rC) binding protein 3)
- CCDC138 (coiled-coil domain containing 138)
- ATP2B1 (ATPase plasma membrane Ca2+ transporting 1)
- VAC14 (VAC14 component of PIKFYVE complex)
- TTC19 (tetratricopeptide repeat domain 19)
- TMF1 (TATA element modulatory factor 1)
- FAM219A (family with sequence similarity 219 member A)
- ERRFI1 (ERBB receptor feedback inhibitor 1)
- POU2F2 (POU class 2 homeobox 2)
- RAB3GAP2 (RAB3 GTPase activating non-catalytic protein subunit 2)
- PGM3 (phosphoglucomutase 3)
- DGKH (diacylglycerol kinase eta)
- HLA-G (major histocompatibility complex, class I, G)
- SF3A1 (splicing factor 3a subunit 1)
- GOLGB1 (golgin B1)
- MTR (5-methyltetrahydrofolate-homocysteine methyltransferase)
- CLIC4 (CLIC family member 4)
- CALB2 (calbindin 2)
- GOSR2 (golgi SNAP receptor complex member 2)
- PRPF8 (pre-mRNA processing factor 8)

Decreased expression (100):
GAPDH, PTGS2, CYP1B1, HSPA5, NAMPT, SQSTM1, MT2A, CANX, CXCL8, HLA-B, HSP90B1, PTMA, TPT1, HIF1A, FTL, FN1, VIM, NAP1L1, RPL12, ASPH, TMSB10, RPL26, ERO1A, HSP90AA1, RBM39,
TXNRD1, RPL35A, RPS24, RPS6, PRRC2C, RPLP1, ARID4B, NPM1, HNRNPA2B1, RPL9, RPS12, S100A6, YBX3, RPL23, RACK1, RPS8, POLR2A, RPL31, IER3, SEPTIN7, RPL37A, FNBP1, STAT1, DDX5, RAD21,
NUCKS1, RPS19, NEK7, RPS21, GNAS, ARL6IP1, FOXP1, IFI16, RLF, RAB1A, TMEM156, KDM3A, RICTOR, CALM2, RPL11, ARF1, PTK2, RPS20, B2M, WDR45B, LOC112694756, YWHAZ, PPP2R2A, MCTP2, PELO,
RPS29, RPL38, RRBP1, ACTN4, RPL19, PLEKHB2, OGA, CTNNB1, RPL34, RPS16, ZNF292, RPS11, OSMR, TAF1D, YWHAE, EREG, RPS5, RPL37, MARCHF6, RPL36, PABPC1, KLHL5, ETV1, TPI1, MAP3K2
